# Increased resistance to virus in HuH-7, Virus: HCoV-229E (Human coronavirus 229E) 0.5 MOI

Organism: Homo sapiens
Source: BioGRID ORCS
Library: Brunello (human) (CRISPRn, knockout, Cas9)
Format: Pool, positive selection
Genes scored: 19115
Analysis: Log2 Fold Change (L2FC)
Hit criterion: Score.1 (Log2FC) > 0.0
Study: Baggen J (2021), PMID 33686287

The high stringency screen involved infecting cells to identify pro-viral host genes that confer resistance under strong selection when knocked out. These are indicated by a positive score for enrichment. (Supplementary Table 5)

Hits (7):
- ANPEP (alanyl aminopeptidase, membrane): Log2FC 4.17
- TMEM41B (transmembrane protein 41B): Log2FC 3.08
- PIK3C3 (phosphatidylinositol 3-kinase catalytic subunit type 3): Log2FC 1.14
- NUFIP2 (nuclear FMR1 interacting protein 2): Log2FC 0.574
- TAS1R1 (taste 1 receptor member 1): Log2FC 0.292
- STAT2 (signal transducer and activator of transcription 2): Log2FC 0.18
- EDRF1 (erythroid differentiation regulatory factor 1): Log2FC 0.0163

Cells: HuH-7 (Hepatoma Cell Line)
Setup: Virus Exposure, 18 Days, Virus: HCoV-229E (Human coronavirus 229E) 0.5 MOI
Phenotype: response to virus
